# ZFX_KD_GSE43021_130_human_NOMO1

Organism: Homo sapiens
Source: Harmonizome dataset GEO Signatures of Differentially Expressed Genes for Gene Perturbations
Set type: gene perturbation
Association: gene-gene associations by differential expression of gene A following perturbation of gene B
Measurement: gene expression by microarray

Increased expression (236):
ABCA1, ACBD7, ADAM6, ADGRE3, ADGRE4P, AKIRIN2, ANKAR, ANKRD34B, APEH, AQP9, ATP1B2, ATP7A, ATP8B1, AXDND1, B3GALT5, BIRC3, BLNK, BRWD3, BTLA, BTN3A3, C7, CC2D2A, CCR2, CCSER1, CD226,
CDH10, CEACAM1, CEACAM3, CES5A, CHI3L1, CLCN2, CLEC2A, CLEC4A, CLTB, CNTNAP5, COL26A1, COL8A1, COPS9, CSF1R, CSNK1D, CST2, CTDP1, CTDSPL2, CYP17A1, DAB2, DAPP1, DCHS2, DCLRE1B, DCTN6, DGKG,
DLEU1, DMD, DNAJB7, DRD5, DTX4, EHD4, EIF1AD, EIF6, EPCAM, ERP29, FAM111B, FAM99A, FBXL9P, FCAMR, FGD2, FGL2, FLJ11710, FLJ36000, FOXH1, GABRQ, GCAT, GCNT2, GGA3, GIMAP4, GLDN,
GNAT2, GPR137B, GPR85, GRK3, GSTK1, GVINP1, HCP5, HID1, HIPK3, HOXA-AS2, HSD17B10, IFI6, IFNL3, IGSF6, IL6ST, IQGAP2, ITGA6, ITGA9, ITPR1, JAKMIP1, JAML, KCNK10, KCNMB1, KDM7A, KERA,
KIAA0513, KIRREL1, KTN1-AS1, LANCL3, LEMD1, LGALS1, LGMN, LGSN, LILRA1, LILRA5, LILRB1, LILRB2, LIMA1, LIME1, LINC01140, LMBRD2, LOC100130876, LPAR3, LRATD1, LRRC4, LRRC74A, MAP2K6, MAP3K12, MAP3K20, MAPK8IP2,
MEDAG, MICAL2, MIR135A1, MIR299, MMGT1, MOGAT2, MRPL47, MT3, MYBL1, MYD88, MYO1B, MYOF, NDUFV1, NEDD4L, NOD2, NPCDR1, NPTX1, OAS1, OAS2, OPHN1, OR10D3, OR13C4, OR1S2, OR4F13P, OR4X2,
OR5AN1, OR5M3, OR6K3, PAK1IP1, PCDHB5, PCLO, PDE1C, PDYN, PGAP1, PHF3, PHOX2A, PIK3R6, PKD1L3, PLAU, PLCZ1, PMPCB, PNOC, POLRMT, PPP1CB, PPP1R13L, PPP4C, PRKAG1, PRKG2, PRPH2, PSD3,
PSMB4, PSMB9, RAI14, RAP2A, RASGRP3, RECQL4, RGS2, ROR2, RPS6KA6, RRAGD, RXFP1, SBSN, SCG3, SCIMP, SEMA3C, SGK1, SIGLEC14, SLC14A2, SLC16A6, SLC25A3, SLC39A13, SLC41A2, SLC7A7, SMCO3, SMIM19,
SORL1, SPINK6, STEAP4, STS, SYCP2L, SYT12, SYTL5, TAGLN3, TBC1D8, TBC1D9, THAP10, THBS1, TIAM1, TLR7, TM4SF19, TMEM45A, TMSB4X, TNFAIP3, TNFSF15, TNIK, TOMM70, TTBK2, TTYH1, TWF1, UGT8,
UTS2, VNN1, WDR86, WNK2, WNT9A, ZCCHC24, ZEB2, ZNF182, ZNF233, ZNF335, ZXDC

Decreased expression (237):
ABHD10, ACAT1, ACOX2, AFAP1, ALDH18A1, ALDH1L2, AMMECR1, ANKRD24, AP3M2, ARPP19, ASNS, ASS1, BDH1, BPNT2, BZW2, CACNA1B, CANT1, CARHSP1, CARM1, CCDC110, CCDC92, CD9, CHAC1, CHGA, CHKA,
CHST14, CLCA3P, CLDN1, CNP, COCH, COPZ1, CPSF7, CPT1A, CROT, CSMD1, CSTA, CTNNAL1, DCAF4, DEGS1, DEXI, DHX9, DIS3L, DKC1, DNASE2B, DOCK7, DOP1A, ECHDC2, ECHDC3, EDAR, ELAC2,
EMP1, ENTPD7, EPS15, EXOC6B, EXT2, FAM174A, FBXO25, FFAR4, FHAD1, FHIP2A, FN1, FOLR1, FSD2, FSTL4, FZD6, GAS2L2, GMPR2, GNAS, GPR107, GPR37, GPT2, GRB10, GRIA2, GSDMA, GSTM5,
GTPBP10, GUCY1B2, GUK1, H3C3, HCN2, HEBP2, HEPH, HHIPL1, HMG20B, HNF1A-AS1, HOOK1, HOXC9, HSD17B2, HYOU1, IDH3G, IFNA6, IFT52, IFT54, IL12RB2, IL13, IL17RC, IL17REL, IL1RN, IL25, INO80,
ISL1, ISM1, KHDRBS2, KIF26A, KIFAP3, KRT81, LAMP1, LARP1B, LDLRAD3, LETM1, LINC00612, LMLN, LOC100131506, LOC400965, LOXL4, LRRC41, LRRTM2, LSM14B, MAPK9, MAT2B, MATN2, MFNG, MIR134, MIR135A2, MIR429,
MLH3, MOAP1, MRPL37, MRS2, MTFR1L, MYOD1, NAE1, NANP, NOBOX, NUP43, NXPE1, OLR1, OR51V1, PARP16, PCDHB14, PDGFC, PDIA5, PDIK1L, PDZD9, PERP, PHF2, PHGDH, PLXNA1, PRELID3A, PRPS1,
PSAT1, PSMD4, PTCD3, PTH, PTPRR, RAB14, RAB39B, RBP4, RBP5, RGS21, RPL17, RPL22, RPS15, RTL4, SAP18, SCCPDH, SCML2, SDHD, SEC14L3, SELENOT, SEMA6A, SESTD1, SIX3, SLC18A2, SLC22A5,
SLC25A2, SLC26A2, SLC27A2, SLC35D1, SLC7A5, SMAD5, SMU1, SP100, SPACA1, SPAM1, ST14, ST6GALNAC2, STPG1, SUCNR1, SUSD6, TAF13, TBC1D19, TBC1D21, TBX4, TCP11L2, TCTN1, TCTN2, TDRD9, TERC, TIGD2,
TMEM109, TMEM115, TMEM254, TMEM74B, TNFAIP6, TP63, TRIB3, TSPAN31, TXNDC12, TXNDC15, UBE2J1, UBE2Q1, UBLCP1, UCA1, ULBP1, USP6, VAT1, VPS25, VPS54, WDR31, WEE1, YTHDF1, ZDHHC16, ZFYVE9, ZNF205,
ZNF275, ZNF32, ZNF37A, ZNF544, ZNF583, ZNF608, ZNF624, ZNF626, ZNF662, ZNF663P, ZNF675, ZNF827

Study: GSE43021
Link: http://www.ncbi.nlm.nih.gov/geo/query/acc.cgi?acc=GSE43021
